Gene list: TPBGL
Species: Homo sapiens
Database: Harmonizome dataset CM4AI KOLF21J CRISPRi Gene Perturbation Atlas
Description: trophoblast glycoprotein-like.  (NCBI Entrez Gene Database, 100507050)
Set type: gene perturbation
Association: gene-gene perturbation associations by differential expression of gene A following perturbation of gene B
Measurement: gene expression by RNA-seq

Increased expression (235):
TNFRSF6B, ZNF343, CALR3, CFAP47, TMPRSS7, NCKAP1L, DYNAP, RERGL, LRRN4CL, PPP1R14D, ZFP57, CIMIP2B, GBA3, LRRC36, HTRA4, PRSS33, TRAF3IP3, MEIS2, VWC2L, ADAP1, RBBP8NL, FAM240A, SLC2A7, PLCD4, ANKRD22,
UNC13C, CAPNS2, RAX, CELA3B, SLC6A4, FGL2, UPP2, CARD18, PFKFB1, SLC5A1, HEATR9, CELF6, BTK, SIRPB1, DSG3, ATOH1, DLX4, CD68, LRRIQ4, RGPD3, TMEM217, ADH7, C1orf146, GPR21, GPR26,
SIGLEC9, PTGS1, SP6, ARSI, SIGLEC1, PDE7B, HBZ, EQTN, CFAP97D2, ASB11, TBC1D3L, LY6S, IQCF1, ASB4, GC, DOK2, LY6K, DUSP9, HEY1, AVPR1A, CIBAR2, CFAP276, CHCT1, CABCOCO1, MATCAP2,
H1-6, ELFN2, DDC, CSAG2, SYT15, CCIN, ACTL10, IZUMO1, ATP13A5, LOC390937, NCAN, GPR6, PIGZ, PTPRH, PCDHB12, CLDN9, BLNK, PLB1, NPFF, TLR8, C1orf162, SCRT2, CYP3A4, ULBP1, GPR75,
NPR3, SCGB1A1, KLHL6, C11orf96, CRYBB2, PTGIR, KLF2, OLFML1, NIPAL4, SH2D4B, MAMDC4, DNAH12, ERICH4, COL11A2, VAX2, FNDC9, MYF6, KCNK3, KCNK4, NIM1K, IGFBP7, TAF7L, APOC2, TTC9B, NT5C1A,
LHX8, HSD11B1, PSG9, SERPINB8, KCNA7, C22orf31, LIF, DMRT3, ITGB2, ITGB7, CYP26B1, SLC22A24, P2RX1, KLK12, FBXO47, MLIP, KLK4, CTXN2, ZPBP, TSPAN32, IRF2BP1, TMPRSS13, CD80, IFITM10, PADI1,
PLGLB2, POTEE, CYP2C19, GREM1, SLC51B, KCNH3, NTSR1, ALLC, GPBAR1, PRG2, NLRP3, ECM1, GLRA1, ACKR3, ZNF17, KCNH4, MKX, LARP1, YPEL1, FNDC7, PI4K2A, WDR36, USP49, CCNDBP1, DPEP3,
NGLY1, TSC22D3, FYN, TINCR, OTUB1, KCNIP1, PALS1, TEX15, MCOLN2, DDX23, WDR31, ZSWIM5, FAM168B, PRKACB, LLGL1, ATP13A4, COL25A1, PINLYP, DDAH2, GLCCI1, PKD1, PCDHB5, YIPF7, SESN2, OPN3,
SLC45A4, TSEN15, LMO2, CYB5R3, CPTP, DIO1, ADPRHL1, APOBEC3G, NOS2, RAI2, HLA-G, ELAPOR2, GJD3, NSG2, OR2F1, ARPC1B, POLQ, AHCYL1, PNPLA8, NT5C3A, TCTN3, CFL2, TTI2, IL3RA, FNIP2,
ALDH18A1, PAF1, MDFIC, NXN, RAPH1, ANAPC15, ZNF618, PLCL2, ZNF284, NDUFS2

Decreased expression (127):
MAFA, PADI2, KREMEN2, BEND5, SHISA7, GALNT9, SPIN4, LANCL3, UPK3B, TLE2, CIMAP2, IDO2, NHLRC1, CD7, ARHGEF40, RDH16, CXCL1, ATG4A, ETV2, FAM90A1, MTTP, DUSP10, SLC25A45, BTBD19, CNTNAP4,
PRKG1, PDCD1, C9orf43, CNGB3, SFRP5, STX1A, CLDN14, LYPD5, OTOA, CLUL1, EXD1, CDH15, NDUFB4, RGPD5, LTF, MROH5, NES, CCR5AS, SPA17, ADAMTS4, NLRC5, ZNF620, LIX1L, NPIPB2, PROM2,
CTNNA2, FOXO3B, SAP30BP, TYW5, SMPD4, CALB2, TSC1, SGTB, HNRNPK, TMEM126A, ABHD10, PPP1R14B, NUDT15, CCDC85C, FGFR2, NPC1, CNTD1, COX6B2, TEN1, AFP, BCL9L, RANBP9, AK1, CUL3, PTTG1,
DERL3, PTCHD1, ARHGEF33, PTGES, PIERCE2, BTBD18, TRIM3, STAR, EID3, HPCA, GPR3, OR2A14, GLIPR1, ATP5IF1, POLR2D, NPY5R, LUC7L3, UTP23, GFRA1, MKS1, CCDC91, CYB5D1, STK26, PIK3IP1, MYORG,
RBP5, PSD4, PARP8, GLB1L2, FLNC, WTIP, TOR2A, SAMD1, RAB12, EEFSEC, PARP11, TMEM132B, E2F7, ARHGAP23, CTPS2, PLEKHA3, ANG, COL8A2, FZD4, PNISR, MECR, RETSAT, MICAL3, GABRP, KLHL36,
PAM16, RALGAPB
